# Allopurinol_SW 1088

Organism: Homo sapiens
Source: Harmonizome dataset Tahoe Therapeutics Tahoe 100M Perturbation Atlas
Set type: drug perturbation
Association: gene-drug perturbation associations by differential expression of gene following drug perturbation
Measurement: gene expression by RNA-seq

Allopurinol perturbation in SW 1088 cell line (Tahoe Therapeutics)

Increased expression (100):
IGFBP3 HSP90B1 COL6A3 FTH1 PTMA NDRG1 SERPINE1 RND3 ZSWIM6 VIM HILPDA GPBP1 ADM KMT2E GOLGB1 VEGFA PKM HYCC1 STC1 LOC112694756 ARRDC3 MT2A COG5 CXCL8 TMEM158
B2M RAB1A LRRFIP1 BSG CALR ANXA1 HSP90AB1 TTC3 HDLBP MYH9 PDIA6 AKAP12 HNRNPC PCBP2 COPA TMED9 SEC31A LOX SPARC HOOK2 UBA6 ERRFI1 LIMS1 PABPC1 POTEF
F3 GFPT1 PRRC2C P4HB CRIM1 CCNL1 HLA-A DSCAM PRKRIP1 EGFR ITGA3 CDH13 CCDC14 NEDD4L CCNI WDFY2 TPM3 EXT1 XPO6 NR3C1 MAP4K4 COL7A1 P4HA1 PTGES2 NPM1
CD99 MACF1 RABGEF1 PMM2 HIP1 CD44 ESYT2 PPDPF BASP1 FN1 PTN EIF2AK3 BAZ2A TLN1 TRAM1 BCLAF1 ACBD3 UGCG VDAC1 MRPS6 GLG1 MYLK AP1G1 PDIA3 NRXN3

Decreased expression (100):
- HSPA5 (heat shock protein family A (Hsp70) member 5)
- PRELID2 (PRELI domain containing 2)
- HIF1A (hypoxia inducible factor 1 subunit alpha)
- COL1A2 (collagen type I alpha 2 chain)
- SOD2 (superoxide dismutase 2)
- ROBO1 (roundabout guidance receptor 1)
- VCL (vinculin)
- TENT5A (terminal nucleotidyltransferase 5A)
- TOP2A (DNA topoisomerase II alpha)
- KANSL1 (KAT8 regulatory NSL complex subunit 1)
- SEMA5A (semaphorin 5A)
- WTAP (WT1 associated protein)
- PHLDA1 (pleckstrin homology like domain family A member 1)
- ABCA1 (ATP binding cassette subfamily A member 1)
- SLC8A1 (solute carrier family 8 member A1)
- CYP1B1 (cytochrome P450 family 1 subfamily B member 1)
- ATP13A3 (ATPase 13A3)
- TAS2R14 (taste 2 receptor member 14)
- EZR (ezrin)
- COL1A1 (collagen type I alpha 1 chain)
- NIPBL (NIPBL cohesin loading factor)
- DNAH11 (dynein axonemal heavy chain 11)
- SCLT1 (sodium channel and clathrin linker 1)
- SLC16A1 (solute carrier family 16 member 1)
- DPYD (dihydropyrimidine dehydrogenase)
- HIBADH (3-hydroxyisobutyrate dehydrogenase)
- PAN3 (poly(A) specific ribonuclease subunit PAN3)
- RBMS3 (RNA binding motif single stranded interacting protein 3)
- SSBP2 (single stranded DNA binding protein 2)
- AHNAK (AHNAK nucleoprotein)
- TAX1BP1 (Tax1 binding protein 1)
- CPNE8 (copine 8)
- UBE2R2 (ubiquitin conjugating enzyme E2 R2)
- MED13L (mediator complex subunit 13L)
- LCOR (ligand dependent nuclear receptor corepressor)
- FGGY (FGGY carbohydrate kinase domain containing)
- EPS8 (EGFR pathway substrate 8, signaling adaptor)
- PHLDB2 (pleckstrin homology like domain family B member 2)
- SDK1 (sidekick cell adhesion molecule 1)
- TPD52 (tumor protein D52)
- MX2 (MX dynamin like GTPase 2)
- GRB10 (growth factor receptor bound protein 10)
- ZBTB20 (zinc finger and BTB domain containing 20)
- ZNF644 (zinc finger protein 644)
- JAG1 (jagged canonical Notch ligand 1)
- PARP14 (poly(ADP-ribose) polymerase family member 14)
- SMYD3 (SET and MYND domain containing 3)
- TXNIP (thioredoxin interacting protein)
- CEP350 (centrosomal protein 350)
- GBE1 (1,4-alpha-glucan branching enzyme 1)
- PAIP2 (poly(A) binding protein interacting protein 2)
- ENTPD4 (ectonucleoside triphosphate diphosphohydrolase 4)
- KIAA1217 (KIAA1217)
- P4HA2 (prolyl 4-hydroxylase subunit alpha 2)
- MARCHF6 (membrane associated ring-CH-type finger 6)
- ZMYM4 (zinc finger MYM-type containing 4)
- TRAM2 (translocation associated membrane protein 2)
- AFDN (afadin, adherens junction formation factor)
- NRG1 (neuregulin 1)
- TBC1D23 (TBC1 domain family member 23)
- TRAK2 (trafficking kinesin protein 2)
- RUNX1 (RUNX family transcription factor 1)
- SSH2 (slingshot protein phosphatase 2)
- RAI1 (retinoic acid induced 1)
- TAF1D (TATA-box binding protein associated factor, RNA polymerase I subunit D)
- PTPN14 (protein tyrosine phosphatase non-receptor type 14)
- SLC7A11 (solute carrier family 7 member 11)
- TPM4 (tropomyosin 4)
- BABAM2 (BRISC and BRCA1 A complex member 2)
- CRYBG3 (crystallin beta-gamma domain containing 3)
- DIP2A (DIP2 acetate--CoA ligase A)
- NCAM1 (neural cell adhesion molecule 1)
- EXOC1 (exocyst complex component 1)
- TFPI (tissue factor pathway inhibitor)
- ATXN1 (ataxin 1)
- GNAI3 (G protein subunit alpha i3)
- RBMS1 (RNA binding motif single stranded interacting protein 1)
- PCDH7 (protocadherin 7)
- LTN1 (listerin E3 ubiquitin protein ligase 1)
- TULP4 (TUB like protein 4)
- PDZD2 (PDZ domain containing 2)
- IFRD1 (interferon related developmental regulator 1)
- RLIM (ring finger protein, LIM domain interacting)
- MAPK8 (mitogen-activated protein kinase 8)
- SEC22A (SEC22 homolog A, vesicle trafficking protein)
- MEF2A (myocyte enhancer factor 2A)
- RPS12 (ribosomal protein S12)
- RPS24 (ribosomal protein S24)
- PSMD1 (proteasome 26S subunit, non-ATPase 1)
- ANO6 (anoctamin 6)
- KLF10 (KLF transcription factor 10)
- ABI2 (abl interactor 2)
- WARS1 (tryptophanyl-tRNA synthetase 1)
- MEIS1 (Meis homeobox 1)
- NECTIN3 (nectin cell adhesion molecule 3)
- MAML2 (mastermind like transcriptional coactivator 2)
- TANC1 (tetratricopeptide repeat, ankyrin repeat and coiled-coil containing 1)
- TANK (TRAF family member associated NFKB activator)
- ATP11B (ATPase phospholipid transporting 11B (putative))
- CAMTA1 (calmodulin binding transcription activator 1)
